Gene set: dienestrol-5727
Species: Homo sapiens
Database: Harmonizome dataset CMAP Signatures of Differentially Expressed Genes for Small Molecules
Set type: small molecule perturbation
Association: gene-small molecule associations by differential expression of gene following small molecule perturbation
Measurement: gene expression by microarray

Increased expression (100):
ACSS3, AFF4, AGFG1, ARHGEF17, BATF3, BGN, BRSK2, BTF3P12, C19orf73, C8orf44, CCDC70, CD52, CHRNA2, CLCN7, CLEC4A, COL8A2, CYP2A6, DCT, DGCR5, DIAPH3, DMBT1, DOK4, DSC2, DUSP7, EGR1,
FGF1, FNDC3A, GATA3, GK, GNAQ, GNG4, GPR21, GPRC5A, GSK3A, GSTA3, H4C6, HSPA6, IL33R, IRF4, KCNJ5, KCTD14, KLHL25, KRT17, KRT2, MAB21L4, MAPK14, MAPRE3, MC2R, MDM4, MEF2C,
MFSD6, MGAT5, MN1, MVB12B, MYOM2, NDUFA5, NIN, NOTCH4, NUP88, OPCML, PADI2, PATJ, PDE11A, PECAM1, PITX1, PKLR, PLA2G5, POU4F1, PTGDS, PTPRR, RAB27B, RAB3GAP2, RNF43, SEMA4F, SH3BP2,
SIGLEC8, SLC15A1, SLC16A5, SLC6A13, SMPD3, SNAPC5, SOCS3, SPTBN1, SRCAP, SV2A, TACR1, TAGLN3, TCF4, TGFB2, TMEM212, TRIM10, TUBA3C, UPF3A, USP27X, VAMP5, VAV3, YIPF2, ZBTB14, ZNF639, ZNF821

Decreased expression (99):
- ACKR3 (atypical chemokine receptor 3)
- ACTG2 (actin gamma 2, smooth muscle)
- ALDH2 (aldehyde dehydrogenase 2 family member)
- ALG12 (ALG12 alpha-1,6-mannosyltransferase)
- ASIC3 (acid sensing ion channel subunit 3)
- BAHCC1 (BAH domain and coiled-coil containing 1)
- BEX1 (brain expressed X-linked 1)
- CALCOCO1 (calcium binding and coiled-coil domain 1)
- CAPN15 (calpain 15)
- CCNJL (cyclin J like)
- CCP110 (centriolar coiled-coil protein 110)
- CDT1 (chromatin licensing and DNA replication factor 1)
- CHRNA10 (cholinergic receptor nicotinic alpha 10 subunit)
- CIDEC (cell death inducing DFFA like effector c)
- CLIP2 (CAP-Gly domain containing linker protein 2)
- CNGB3 (cyclic nucleotide gated channel subunit beta 3)
- CRY2 (cryptochrome circadian regulator 2)
- CRYBA2 (crystallin beta A2)
- CXCL3 (C-X-C motif chemokine ligand 3)
- CYP2B7P (cytochrome P450 family 2 subfamily B member 7, pseudogene)
- CYP2R1 (cytochrome P450 family 2 subfamily R member 1)
- CYP7B1 (cytochrome P450 family 7 subfamily B member 1)
- DBF4B (DBF4B-CDC7 kinase regulatory subunit)
- DBNDD1 (dysbindin domain containing 1)
- DDX54 (DEAD-box helicase 54)
- DTX2 (deltex E3 ubiquitin ligase 2)
- EPHX2 (epoxide hydrolase 2)
- EVPL (envoplakin)
- FAM50B (family with sequence similarity 50 member B)
- FRS3 (fibroblast growth factor receptor substrate 3)
- GAL3ST4 (galactose-3-O-sulfotransferase 4)
- GAREM1 (GRB2 associated regulator of MAPK1 subtype 1)
- GRAMD1C (GRAM domain containing 1C)
- H1-3 (H1.3 linker histone, cluster member)
- HDAC5 (histone deacetylase 5)
- HDAC7 (histone deacetylase 7)
- HSD17B8 (hydroxysteroid 17-beta dehydrogenase 8)
- IFNAR1 (interferon alpha and beta receptor subunit 1)
- IL17RB (interleukin 17 receptor B)
- IL4R (interleukin 4 receptor)
- IPO8 (importin 8)
- IRF9 (interferon regulatory factor 9)
- ITPKC (inositol-trisphosphate 3-kinase C)
- KLF3 (KLF transcription factor 3)
- KMT5A (lysine methyltransferase 5A)
- KRT31 (keratin 31)
- LOC390998
- LOC729164
- LPAR3 (lysophosphatidic acid receptor 3)
- LRRC61 (leucine rich repeat containing 61)
- MAGEB2 (MAGE family member B2)
- METTL25B (methyltransferase like 25B)
- MICAL1 (microtubule associated monooxygenase, calponin and LIM domain containing 1)
- MTA2 (metastasis associated 1 family member 2)
- MX1 (MX dynamin like GTPase 1)
- NDE1 (nudE neurodevelopment protein 1)
- NFKBIL1 (NFKB inhibitor like 1)
- NINL (ninein like)
- NOD1 (nucleotide binding oligomerization domain containing 1)
- NRTN (neurturin)
- NTSR1 (neurotensin receptor 1)
- NUS1P3 (NUS1 pseudogene 3)
- OR12D2 (olfactory receptor family 12 subfamily D member 2)
- ORAI3 (ORAI calcium release-activated calcium modulator 3)
- PC (pyruvate carboxylase)
- PCDHGB5 (protocadherin gamma subfamily B, 5)
- PCYT2 (phosphate cytidylyltransferase 2, ethanolamine)
- PGCKA1 (PDCD10 and GCKIII kinases associated 1)
- PITPNM1 (phosphatidylinositol transfer protein membrane associated 1)
- PLAAT4 (phospholipase A and acyltransferase 4)
- PLD2 (phospholipase D2)
- PRKAA2 (protein kinase AMP-activated catalytic subunit alpha 2)
- PRR15L (proline rich 15 like)
- PTPN6 (protein tyrosine phosphatase non-receptor type 6)
- RAB3IL1 (RAB3A interacting protein like 1)
- RABL6 (RAB, member RAS oncogene family like 6)
- RAI2 (retinoic acid induced 2)
- RUSC2 (RUN and SH3 domain containing 2)
- SCARA3 (scavenger receptor class A member 3)
- SCN9A (sodium voltage-gated channel alpha subunit 9)
- SKA1 (spindle and kinetochore associated complex subunit 1)
- SLC25A40 (solute carrier family 25 member 40)
- SLC46A3 (solute carrier family 46 member 3)
- SNTA1 (syntrophin alpha 1)
- SNX15 (sorting nexin 15)
- SOD3 (superoxide dismutase 3)
- SRD5A3 (steroid 5 alpha-reductase 3)
- SULT4A1 (sulfotransferase family 4A member 1)
- TCEAL2 (transcription elongation factor A like 2)
- TNNI3 (troponin I3, cardiac type)
- TOM1 (target of myb1 membrane trafficking protein)
- TRMT2A (tRNA methyltransferase 2A)
- UNC119 (unc-119 lipid binding chaperone)
- WDR76 (WD repeat domain 76)
- ZC3H12A (zinc finger CCCH-type containing 12A)
- ZNF137P (zinc finger protein 137, pseudogene)
- ZNF408 (zinc finger protein 408)
- ZNF747 (zinc finger protein 747)
- ZNF816 (zinc finger protein 816)
